Organism: Homo sapiens
Source: Enrichr library LINCS L1000 Chem Pert
Set type: genes differentially expressed after treatment with a drug or compound
Resource: https://clue.io/

Up-regulated or higher (130):
- ACO2 (aconitase 2)
- ACSF2 (acyl-CoA synthetase family member 2)
- ADO (2-aminoethanethiol dioxygenase)
- AJAP1 (adherens junctions associated protein 1)
- ALG12 (ALG12 alpha-1,6-mannosyltransferase)
- ANK2 (ankyrin 2)
- APOE (apolipoprotein E)
- APRT (adenine phosphoribosyltransferase)
- ARHGAP28 (Rho GTPase activating protein 28)
- ATP11B (ATPase phospholipid transporting 11B (putative))
- ATXN2L (ataxin 2 like)
- BATF (basic leucine zipper ATF-like transcription factor)
- BHLHE40 (basic helix-loop-helix family member e40)
- BICD2 (BICD cargo adaptor 2)
- BLCAP (BLCAP apoptosis inducing factor)
- BNIP3 (BCL2 interacting protein 3)
- CA12 (carbonic anhydrase 12)
- CA4 (carbonic anhydrase 4)
- CACYBP (calcyclin binding protein)
- CAD (carbamoyl-phosphate synthetase 2, aspartate transcarbamylase, and dihydroorotase)
- CAPN10 (calpain 10)
- CAPNS1 (calpain small subunit 1)
- CASP6 (caspase 6)
- CBFA2T2 (CBFA2/RUNX1 partner transcriptional co-repressor 2)
- CBX4 (chromobox 4)
- CCDC144A (coiled-coil domain containing 144A)
- CCL17 (C-C motif chemokine ligand 17)
- CD63 (CD63 molecule)
- CDK13 (cyclin dependent kinase 13)
- CDK2 (cyclin dependent kinase 2)
- CDK4 (cyclin dependent kinase 4)
- CEP72 (centrosomal protein 72)
- CFAP45 (cilia and flagella associated protein 45)
- CGREF1 (cell growth regulator with EF-hand domain 1)
- CHRDL1 (chordin like 1)
- CHRND (cholinergic receptor nicotinic delta subunit)
- CLASP2 (cytoplasmic linker associated protein 2)
- CLCN7 (Cl-/H+ antiporter 7)
- CLPX (caseinolytic mitochondrial matrix peptidase chaperone subunit X)
- COL1A1 (collagen type I alpha 1 chain)
- COMMD4 (COMM domain containing 4)
- CRHR2 (corticotropin releasing hormone receptor 2)
- CRISP1 (cysteine rich secretory protein 1)
- CRISP3 (cysteine rich secretory protein 3)
- CRK (CRK proto-oncogene, adaptor protein)
- CRYGB (crystallin gamma B)
- CTSE (cathepsin E)
- CXCL11 (C-X-C motif chemokine ligand 11)
- CYP2R1 (cytochrome P450 family 2 subfamily R member 1)
- DCAF6 (DDB1 and CUL4 associated factor 6)
- DENR (density regulated re-initiation and release factor)
- DGKD (diacylglycerol kinase delta)
- DLGAP1 (DLG associated protein 1)
- DLGAP4 (DLG associated protein 4)
- DNAJC9 (DnaJ heat shock protein family (Hsp40) member C9)
- DSG2 (desmoglein 2)
- DST (dystonin)
- DTL (denticleless E3 ubiquitin protein ligase adapter)
- ELP4 (elongator acetyltransferase complex subunit 4)
- EPRS1 (glutamyl-prolyl-tRNA synthetase 1)
- FN1 (fibronectin 1)
- FRS2 (fibroblast growth factor receptor substrate 2)
- FZD9 (frizzled class receptor 9)
- G6PC2 (glucose-6-phosphatase catalytic subunit 2)
- GABPB1 (GA binding protein transcription factor subunit beta 1)
- GMNN (geminin DNA replication inhibitor)
- GNAT1 (G protein subunit alpha transducin 1)
- GNB1 (G protein subunit beta 1)
- GNB5 (G protein subunit beta 5)
- GNG5 (G protein subunit gamma 5)
- GPR12 (G protein-coupled receptor 12)
- GRAMD2B (GRAM domain containing 2B)
- H2BC8 (H2B clustered histone 8)
- HBB (hemoglobin subunit beta)
- HDAC6 (histone deacetylase 6)
- HNF4A (hepatocyte nuclear factor 4 alpha)
- HNRNPF (heterogeneous nuclear ribonucleoprotein F)
- HTR5A (5-hydroxytryptamine receptor 5A)
- HUS1 (HUS1 checkpoint clamp component)
- IDH2 (isocitrate dehydrogenase (NADP(+)) 2)
- IDUA (alpha-L-iduronidase)
- IFIT2 (interferon induced protein with tetratricopeptide repeats 2)
- INF2 (inverted formin 2)
- ING1 (inhibitor of growth family member 1)
- IPPK (inositol-pentakisphosphate 2-kinase)
- ITGBL1 (integrin subunit beta like 1)
- KAZALD1 (Kazal type serine peptidase inhibitor domain 1)
- KAZN (kazrin, periplakin interacting protein)
- KBTBD11 (kelch repeat and BTB domain containing 11)
- KCNMA1 (potassium calcium-activated channel subfamily M alpha 1)
- KIAA0509
- KLHL27 (kelch like family member 27)
- KRT4 (keratin 4)
- LAMP2 (lysosome associated membrane protein 2)
- LILRB3 (leukocyte immunoglobulin like receptor B3)
- MACF1 (microtubule actin crosslinking factor 1)
- MAGOHB (mago homolog B, exon junction complex subunit)
- MAPRE3 (microtubule associated protein RP/EB family member 3)
- MS4A12 (membrane spanning 4-domains A12)
- MSH6 (mutS homolog 6)
- NAXD (NAD(P)HX dehydratase)
- NOTCH1 (notch receptor 1)
- NR0B1 (nuclear receptor subfamily 0 group B member 1)
- NR0B2 (nuclear receptor subfamily 0 group B member 2)
- NRSN2 (neurensin 2)
- NRTN (neurturin)
- NRXN3 (neurexin 3)
- NUDT7 (nudix hydrolase 7)
- PITPNM1 (phosphatidylinositol transfer protein membrane associated 1)
- PLA2G2E (phospholipase A2 group IIE)
- PLEKHH3 (pleckstrin homology, MyTH4 and FERM domain containing H3)
- PLPBP (pyridoxal phosphate binding protein)
- PLS1 (plastin 1)
- PMAIP1 (phorbol-12-myristate-13-acetate-induced protein 1)
- PPP2R5B (protein phosphatase 2 regulatory subunit B'beta)
- PRP4K (pre-mRNA processing factor kinase PRP4K)
- PTK2B (protein tyrosine kinase 2 beta)
- RPL39L (ribosomal protein L39 like)
- RUVBL1 (RuvB like AAA ATPase 1)
- ST8SIA3 (ST8 alpha-N-acetyl-neuraminide alpha-2,8-sialyltransferase 3)
- STK10 (serine/threonine kinase 10)
- TAOK1 (TAO kinase 1)
- TAPBPL (TAP binding protein like)
- TAX1BP1 (Tax1 binding protein 1)
- TBC1D1 (TBC1 domain family member 1)
- TCF12 (transcription factor 12)
- TRIM13 (tripartite motif containing 13)
- XRCC4 (X-ray repair cross complementing 4)
- ZNF329 (zinc finger protein 329)
- ZNF669 (zinc finger protein 669)

Down-regulated or lower (65):
- AASS (aminoadipate-semialdehyde synthase)
- ABHD5 (abhydrolase domain containing 5, lysophosphatidic acid acyltransferase)
- ADAM18 (ADAM metallopeptidase domain 18)
- ADCK2 (aarF domain containing kinase 2)
- ADCY2 (adenylate cyclase 2)
- ADH5 (alcohol dehydrogenase 5 (class III), chi polypeptide)
- ADRB3 (adrenoceptor beta 3)
- ADSL (adenylosuccinate lyase)
- AGFG2 (ArfGAP with FG repeats 2)
- AKT1 (AKT serine/threonine kinase 1)
- ANGPT2 (angiopoietin 2)
- AP3D1 (adaptor related protein complex 3 subunit delta 1)
- ARF1 (ARF GTPase 1)
- ARHGAP22 (Rho GTPase activating protein 22)
- ARID5B (AT-rich interaction domain 5B)
- ASRGL1 (asparaginase and isoaspartyl peptidase 1)
- BBIP1 (BBSome interacting protein 1)
- BBX (BBX high mobility group box domain containing)
- BCR (BCR activator of RhoGEF and GTPase)
- BLZF1 (basic leucine zipper nuclear factor 1)
- BMP15 (bone morphogenetic protein 15)
- BTD (biotinidase)
- CALCRL (calcitonin receptor like receptor)
- CASP1 (caspase 1)
- CCDC25 (coiled-coil domain containing 25)
- CDKN1C (cyclin dependent kinase inhibitor 1C)
- CDKN2D (cyclin dependent kinase inhibitor 2D)
- CHD7 (chromodomain helicase DNA binding protein 7)
- CHST3 (carbohydrate sulfotransferase 3)
- CLDN7 (claudin 7)
- COLGALT2 (collagen beta(1-O)galactosyltransferase 2)
- CTRB2 (chymotrypsinogen B2)
- DCAF8 (DDB1 and CUL4 associated factor 8)
- DCK (deoxycytidine kinase)
- DDX28 (DEAD-box helicase 28)
- DNAH17 (dynein axonemal heavy chain 17)
- DR1 (down-regulator of transcription 1)
- DRAM1 (DNA damage regulated autophagy modulator 1)
- EIF2S2 (eukaryotic translation initiation factor 2 subunit beta)
- EXT2 (exostosin glycosyltransferase 2)
- FADS3 (fatty acid desaturase 3)
- FGA (fibrinogen alpha chain)
- FLJ42627 (uncharacterized LOC645644)
- GADD45B (growth arrest and DNA damage inducible beta)
- GM2A (ganglioside GM2 activator)
- GORASP2 (golgi reassembly stacking protein 2)
- GRID2 (glutamate ionotropic receptor delta type subunit 2)
- GRN (granulin precursor)
- HFE (homeostatic iron regulator)
- KLHL21 (kelch like family member 21)
- LCOR (ligand dependent nuclear receptor corepressor)
- ME2 (malic enzyme 2)
- NOLC1 (nucleolar and coiled-body phosphoprotein 1)
- NPAS2 (neuronal PAS domain protein 2)
- NUP188 (nucleoporin 188)
- PANX1 (pannexin 1)
- RETREG2 (reticulophagy regulator family member 2)
- REX1BD (required for excision 1-B domain containing)
- SLC5A6 (solute carrier family 5 member 6)
- SSBP2 (single stranded DNA binding protein 2)
- STIMATE (STIM activating enhancer)
- TENT4A (terminal nucleotidyltransferase 4A)
- URI1 (URI1 prefoldin like chaperone)
- XBP1 (X-box binding protein 1)
- ZNF10 (zinc finger protein 10)

Gene list: CPC006 HA1E 24H-mk-2206-10.0
